Organism: Homo sapiens
Source: Harmonizome dataset NIBR DRUG-seq U2OS MoA Box Gene Expression Profiles
Set type: drug perturbation
Association: gene-drug perturbation associations by differential expression of gene following drug perturbation
Measurement: gene expression by RNA-seq

Increased expression (31):
PPDPF, BUD31, CDC20, DCXR, ATP5MF, GAPDH, NDUFA11, FBXW5, CD300LB, MAPK12, HSPBP1, MFGE8, PRMT1, COTL1, PRAF2, TIMP1, CBX1, GET3, TYK2, SF3B6, NDUFA9, NDUFA13, RPS5, MUC12, FKBP1A,
ARHGAP31, RPL37A, GNA12, HIC2, APEH, SEC61A1

Decreased expression (97):
- RHOQ (ras homolog family member Q)
- PURB (purine rich element binding protein B)
- RANBP9 (RAN binding protein 9)
- STAMBP (STAM binding protein)
- MTCH1 (mitochondrial carrier 1)
- RAP1B (RAP1B, member of RAS oncogene family)
- VAMP1 (vesicle associated membrane protein 1)
- TIMM8A (translocase of inner mitochondrial membrane 8A)
- ZDHHC7 (zDHHC palmitoyltransferase 7)
- ADAM15 (ADAM metallopeptidase domain 15)
- DHRS2 (dehydrogenase/reductase 2)
- DAZAP2 (DAZ associated protein 2)
- ARID1B (AT-rich interaction domain 1B)
- GNAS (GNAS complex locus)
- KDM5C (lysine demethylase 5C)
- PRELID3A (PRELI domain containing 3A)
- LUC7L (LUC7 like)
- FBRSL1 (fibrosin like 1)
- MTG2 (mitochondrial ribosome associated GTPase 2)
- ANAPC13 (anaphase promoting complex subunit 13)
- OIP5 (Opa interacting protein 5)
- USP21 (ubiquitin specific peptidase 21)
- ZFAND5 (zinc finger AN1-type containing 5)
- BUB3 (BUB3 mitotic checkpoint protein)
- IL31RA (interleukin 31 receptor A)
- MACF1 (microtubule actin crosslinking factor 1)
- BMPR2 (bone morphogenetic protein receptor type 2)
- BTG3 (BTG anti-proliferation factor 3)
- RFX5 (regulatory factor X5)
- DUSP22 (dual specificity phosphatase 22)
- COMMD7 (COMM domain containing 7)
- SNAP23 (synaptosome associated protein 23)
- KCNH8 (potassium voltage-gated channel subfamily H member 8)
- YBX1 (Y-box binding protein 1)
- DHRS7 (dehydrogenase/reductase 7)
- PNN (pinin, desmosome associated protein)
- YES1 (YES proto-oncogene 1, Src family tyrosine kinase)
- CPEB1 (cytoplasmic polyadenylation element binding protein 1)
- VPS13D (vacuolar protein sorting 13 homolog D)
- TBC1D1 (TBC1 domain family member 1)
- STOML2 (stomatin like 2)
- CANX (calnexin)
- KIF3C (kinesin family member 3C)
- HMGN2 (high mobility group nucleosomal binding domain 2)
- SLMAP (sarcolemma associated protein)
- PEX26 (peroxisomal biogenesis factor 26)
- RWDD2B (RWD domain containing 2B)
- FJX1 (four-jointed box kinase 1)
- DHRS4L2 (dehydrogenase/reductase 4 like 2)
- SRSF7 (serine and arginine rich splicing factor 7)
- NUP62 (nucleoporin 62)
- PEPD (peptidase D)
- EEF1D (eukaryotic translation elongation factor 1 delta)
- RPL4 (ribosomal protein L4)
- NFKBIL1 (NFKB inhibitor like 1)
- DDX54 (DEAD-box helicase 54)
- RPL23A (ribosomal protein L23a)
- NFKB1 (nuclear factor kappa B subunit 1)
- CDK4 (cyclin dependent kinase 4)
- SRSF9 (serine and arginine rich splicing factor 9)
- COG7 (component of oligomeric golgi complex 7)
- ADGRD1 (adhesion G protein-coupled receptor D1)
- TOR4A (torsin family 4 member A)
- RPL12 (ribosomal protein L12)
- RNF216 (ring finger protein 216)
- ZNF473 (zinc finger protein 473)
- PPIF (peptidylprolyl isomerase F)
- GPC4 (glypican 4)
- BTG2 (BTG anti-proliferation factor 2)
- MCCC2 (methylcrotonyl-CoA carboxylase subunit 2)
- PRAME (PRAME nuclear receptor transcriptional regulator)
- FASTKD5 (FASTK mitochondrial RNA regulator 5)
- ACTG1 (actin gamma 1)
- PHLDB2 (pleckstrin homology like domain family B member 2)
- IRF2BP2 (interferon regulatory factor 2 binding protein 2)
- ELOC (elongin C)
- PCTP (phosphatidylcholine transfer protein)
- AMIGO2 (adhesion molecule with Ig like domain 2)
- SLC31A1 (solute carrier family 31 member 1)
- TAC4 (tachykinin precursor 4)
- TNIP2 (TNFAIP3 interacting protein 2)
- HNRNPD (heterogeneous nuclear ribonucleoprotein D)
- SRSF2 (serine and arginine rich splicing factor 2)
- RPL36AL (ribosomal protein L36a like)
- OTULIN (OTU deubiquitinase with linear linkage specificity)
- TMEM14C (transmembrane protein 14C)
- LPGAT1 (lysophosphatidylglycerol acyltransferase 1)
- SEC11C (SEC11 homolog C, signal peptidase complex subunit)
- METTL4 (methyltransferase 4, N6-adenosine)
- TNS3 (tensin 3)
- HNRNPAB (heterogeneous nuclear ribonucleoprotein A/B)
- TMEM9B (TMEM9 domain family member B)
- DAB2IP (DAB2 interacting protein)
- TPT1 (tumor protein, translationally-controlled 1)
- MCUB (mitochondrial calcium uniporter dominant negative subunit beta)
- CREB3L4 (cAMP responsive element binding protein 3 like 4)
- APEX1 (apurinic/apyrimidinic endodeoxyribonuclease 1)

Gene list: AB-09-YX02_10uM
Dose=10uM, p-Coumaric acid (Novartis, 637542)
Link: https://pubchem.ncbi.nlm.nih.gov/compound/637542
